Gene set: CPC012 HA1E 6H-t7765-10.0
Species: Homo sapiens
Database: Enrichr library LINCS L1000 Chem Pert
Set type: genes differentially expressed after treatment with a drug or compound
Resource: https://clue.io/

Up-regulated or higher (93):
ACTN2, ADAM10, ADCY2, ADH5, ADRA1A, AK2, ANP32A, ANXA11, AP2S1, APEH, APOE, ARL4A, ASRGL1, ATOSB, ATP11B, ATP2C1, C2CD5, C5, CA4, CCL25, CD40, CDH3, CDHR1, CEP76, CFH,
CLCNKB, CORIN, CPA4, CPNE3, CTBP2, CYP2J2, DDB2, DDX18, DDX28, DDX31, DLEC1, DNAH9, DNMT1, DYNC2LI1, ELAC2, ELAVL2, EMX1, ENTREP3, EPN2, ESR1, FAM234B, FBXL12, FBXO9, FOLH1, FRS3,
FSCN1, GADD45A, GID8, GPD2, GRID2, HDAC6, HNF4G, HSD17B11, IGFBP1, IL16, IL22RA1, KAZN, KIF5C, KLF3-AS1, LAMB1, LIMCH1, LOX, MBNL1, MNAT1, MVB12B, NABP1, NR0B1, NR0B2, OR2B2, POLE2,
PRKAG2, RBM15B, RPA2, SHB, SNCA, STXBP1, SYK, TBC1D1, TES, TPM1, TRIM13, UBE2C, UBQLN2, VEGFA, WASHC3, ZNF821, ZWILCH, ZWINT

Down-regulated or lower (68):
ATP5MJ, DAXX, CAPNS1, BLZF1, OGDH, EIF5A, EID1, PHKG2, RNH1, CYLC1, AICDA, ZZEF1, ZYX, CCDC40, CDH4, FDFT1, AKR7A3, ZSCAN16, HFE, ZNHIT6, ZSCAN12, STAT5B, GTF2E2, APBB2, ZNHIT2,
POP4, ZNHIT3, CENPC, RECK, EGFR, HROB, FN1, ARFGAP1, ZNF783, CHRNG, ZNF79, RPN1, KRTAP9-9, LINC01565, PRUNE1, CALCB, OXCT1, AGK, CACNA1I, BABAM2, API5, CAPRIN1, ARHGAP25, CCDC33, FOXG1,
HLA-DMA, ZNF586, ADAMTS2, ASPH, EML3, HSPH1, MELK, MYO10, PSMD4, COL19A1, ITGB5, ABCC8, GPATCH3, CLEC7A, TP53BP2, BIRC3, PCM1, TP53BP1
